Organism: Homo sapiens
Source: Enrichr library LINCS L1000 Chem Pert Consensus Sigs
Set type: genes differentially expressed after treatment with a drug or compound
Resource: https://maayanlab.cloud/sigcom-lincs/#/Download

Up-regulated or higher (246):
CD46, GCNT3, FDXR, CD55, IKZF1, LCP1, GINS1, TMEM158, TIMM13, CYBB, RTP4, ALOX5AP, FUCA1, MNDA, AKAP7, LMOD1, SLC4A1, POLR1D, GALNT7, IKBKE, PCGF2, STAR, CXCL10, HK3, CD86,
RBM15B, LCP2, FOXO1, S100A8, HDDC2, ERMP1, PSAP, IPCEF1, MYH10, APBA2, TNF, IRS2, FXYD3, GBP1, LPAR6, XAF1, RBBP7, PLBD1, GNS, CA12, GIMAP4, QRSL1, TPD52L1, EDEM3, CD151,
PCNA, OAS2, ZNF146, SRSF1, IDO1, RNASE6, QPCT, TRIB2, HHEX, S100A9, FCER1G, RPL10, ADA, HS3ST1, ITK, IL2RB, RRM2, SCGB1D2, S100A12, G6PD, PCLAF, SAMSN1, IGFBP2, SERPINB9, FCN1,
SRC, RESF1, ITGAL, TLE5, NCKAP1L, AIM2, CXCL8, GZMA, WEE1, PRDX2, GJA1, VSNL1, CD3D, PLA2G7, ADAMDEC1, RFC3, LTF, TNFSF10, CD3E, NID1, ALG6, MYB, NT5DC2, FEN1, NOP56,
CHST2, IL17RA, CEACAM5, CD48, CNPY2, DNAJA3, S100A7, CST3, BIN2, LMO4, AKT1, CYBC1, ISG15, ACACA, LMNB1, F2R, MS4A3, NKG7, MEX3D, EIF2S3, ALDH1A1, ENTPD1, CADPS2, TENM1, MAP3K4,
LYZ, PACSIN3, MMP9, GPI, RHOH, TLR4, CD2, HOPX, MMP7, GZMB, CSTA, CCR7, DMXL2, SSX1, COG5, SOCS1, MUC4, CEP68, HNMT, SELL, TMEM230, MMP12, GASK1B, NNT, MS4A1,
SLAMF7, MCM6, CD53, PTGER3, ACSL1, HOXB7, TNFAIP8, TMEM132A, IL1RN, NFE2L3, STAP1, ENO2, CD84, CTSH, BCL2A1, PRPF19, HCK, SOX4, TFCP2, MGP, LSM7, PRKCD, ELANE, SFTPB, ALDH3A2,
LEF1, VLDLR, FYB1, TLE4, TRIM22, ITGB2, PRC1, LY75, NUPR1, PRPF4, RNASE3, LY86, TNFSF4, FCGR2A, COL1A2, CXCL13, CEACAM6, ALDH1A2, ATXN1, LAMA4, F12, CSAD, GOLGA8A, FGR, MZT2A,
MAN1C1, FPGS, HIRA, MYL6B, CST7, GPRASP1, LMNB2, BUB1B, RAB25, POU2AF1, FAM3C, AMIGO2, HBB, ELP1, CCL19, SNTB1, GPSM3, RASGRP1, POLR2I, HPGD, CTSG, PBX1, CD14, CITED2, GNA11,
RAD23B, TBC1D9B, CCDC86, SIAH2, USP18, IFI44L, RFC5, TOX3, CCL5, ATP8B4, HOXB6, ADM, TKT, LY96, RNASE2, CXCL11, GYPC, SCD5, SLC1A4, BST2, TIA1

Down-regulated or lower (249):
CPNE1, TFPI2, MUC16, RYBP, ZNF165, PGF, IFRD2, PCK1, PLEKHA5, KCNK1, FAM107A, UCHL3, SLC25A32, LYPLA1, TULP3, KLK5, PTP4A2, GOT1, TPPP3, MSN, HMOX1, TMEM45A, SPOCK2, MBP, YBX1,
CYFIP2, ADD3, XPNPEP1, RHOC, GAREM1, VCAM1, EDNRA, SORBS3, ADIRF, ANPEP, NFIB, GGH, ADGRG2, DPYSL2, OSBPL1A, FOLR1, LAPTM4A, ELOC, MFAP2, BMP5, GAS6, OAT, NTRK2, ATP5F1E, RAD9A,
BCAM, PPP2R2B, WWP1, SCRG1, GPM6B, CDH1, IL1R1, MSLN, FCHO1, MAP1LC3B, SYNDIG1, DAB2, SH3BGR, PUF60, FGFR3, AKR1C2, TYRP1, CAP2, ZNF331, PLEKHB1, CHIC2, ALDH8A1, CXCL12, LYPD1, SEMA6A,
DOK5, COL2A1, RAP1GAP2, PPP1R3C, MFAP4, USP46, BRINP3, THBS4, DNAJB1, SLC38A1, COMP, SIK1, MLF1, PLLP, NPC1, CSRP1, ATP2B1, AQP1, TGFBI, YWHAZ, IRX5, ITGB1, BZW1, ANGPTL2, ALDOA,
KLK6, DDIT4, XPNPEP2, DNAJB6, ARHGEF2, SLCO4C1, CAVIN3, WIPI1, IMPA1, SPAG9, RIDA, CDH19, SH3BGRL3, ALDOB, DACH1, BACE2, ATP1A2, KRT5, ATF3, ADK, UCHL1, OSBPL9, GNAS, RAP2A, KRT14,
GOLGA8H, SELE, FRS2, SCUBE2, SARAF, FERMT2, FRZB, MCUR1, TUBB2B, UPP1, SDCBP, MAP9, PIP4K2A, CRELD2, CXCL14, ODC1, DUSP3, APOLD1, CRABP2, FAM171A1, AREG, CGA, TNNT1, BBOX1, SLC16A6,
ETV1, HSPA6, HMGN3, SERPINI1, LYRM1, ETNPPL, MANF, COL9A3, MT1X, EDIL3, TRPS1, DNAJC6, CPT1A, SSPN, SORBS1, TAC1, RBP4, MMP3, ZC2HC1A, TPBG, TRIM29, SNX7, NPTX2, ALB, ELN,
ATP7A, ID1, MGLL, KLF10, ROBO1, GALNT6, CPE, BIN1, PAH, TTYH1, DENND1B, PDE2A, S100P, WWC1, PTP4A3, QPRT, KIF1A, AUTS2, SDC4, ITGBL1, SPINK1, ACSBG1, CLIC4, CYTL1, NEBL,
ARF4, EFNB2, GPX3, TOMM34, CRISP3, BICC1, PCSK1N, RPA3, BHLHE41, BHMT2, PCOLCE2, SUPV3L1, AQP3, GUCY1A1, HLA-DQA1, KLF5, UFM1, FBXO2, SKAP2, CYCS, PTTG1IP, MT1M, CSRP2, ACKR3, SOX9,
TOB1, HYOU1, GNAI2, MNAT1, CAP1, ITM2C, CLIC5, ENO1, MAP7, MT1F, PABPC3, PTN, TSPAN3, HOXD1, TCFL5, MGAM, CLN8, SGCE, CLCN4, PEG10, COL14A1, SRPX, ENPP1, ID3

Set: DAC-003
